Organism: Rattus norvegicus
Source: KEA3, kinase perturbations GEO library
Content: genes that change after a single kinase is perturbed (GEO study)

Genes (252):
Aars1, Abi3bp, Ackr3, Acta2, Actg2, Adgrl2, Agtr1a, Akr1a1, Alcam, Amotl2, Anapc5, Ap2m1, App, Armcx2, B2m, Bgn, Bmp4, Bnc2, Bnip3l, Boc, Bsg, Btf3, Grcc10, C1r, C1s,
C3, Cacybp, Calm2, Casp4, Cavin2, Cavin3, Ccdc80, Ccn3, Ccn5, Ccnd3, Ccng1, Ccng2, Cd200, Cd47, Cd81, Cdc42ep3, Cdh11, Cdkn1b, Cemip, Cfb, Chmp5, Cobll1, Col1a1, Col1a2, Col3a1,
Col4a5, Col8a1, Col8a2, Commd3, Cox7a2l, Cpe, Cpxm2, Crim1, Cst3, Ctdsp2, Ctsa, Ctsh, Cyb5r3, Cyp26b1, Cytl1, Dab2, Dennd2b, Dhrs3, Dkk3, Dpysl2, Dusp1, Eid1, Eif3e, Eif3f, Emc2,
Emilin1, Emp2, Ephx1, Esd, Fat1, Fgfr3, Fhl1, Filip1l, Fkbp9, Fmo3, Fmod, Foxp2, Fstl1, Ftl1, Fuca1, Fzd2, Gadd45a, Gadd45b, Gas6, Gask1b, Gclc, Gda, Glo1, Gpc2, Gpx1,
Grb14, Grn, Gsta1, Gstm2, H1f0, H2az1, HIST1H2BH, Hbp1, Hey2, Hibadh, Hmgn2, Hp1bp3, Hprt1, Hsd3b1, Id1, Id2, Id3, Ifi27, Ifitm2, Igfbp2, Igfbp7, Itgbl1, Itm2b, Itm2c, Klhl7,
Lamp2, Laptm4a, Lats2, LHFP, Lmo4, Eef1a1l2, LOC100910406, LOC100910776, H2az2, Tmem215, Loxl1, Lpl, Lurap1l, Lxn, Lypla1, Macf1, Maged1, Maged2, Man1a1, Mat2b, Mfap4, Ifgga2l1, mt-Co1, mt-Co2, mt-Cytb,
mt-Nd2, Mxra8, Myl12b, Myl6, Myl9, Naca, Ndufb4, Nedd4, Nkain4, Nop53, Npr3, Nucb2, Nudt4, Oat, Ogn, Oxr1, Nupr1, Pawr, Pcolce, Pdlim2, Pgrmc1, Phldb2, Plpp1, Pls3, Plxnb2,
Pnrc2, Ppib, Ppic, Prnp, Pros1, Psap, Pygb, RGD1309362, Rnasek, Rnd3, Rnf14, Rpl10, Rpl12, Rpl19, Rpl21, Rpl22, Rpl22l1, Rpl23, Rpl29, Rpl3, Rpl31, Rpl37, Rpl5, Rpl7a, Rplp0,
Rplp1, Rps12, Rps14, Rps15, Rps15a, Rps18, Rps19, Rps27, Rps4x, Scara5, Scpep1, Sdc2, Sec61g, Selenbp1, Selenow, Sema3c, Sema3d, Septin7, Serinc1, Serinc3, Skil, Slc40a1, Slc5a6, Slc6a6, Smoc1,
Snx2, Sod1, Sparc, Spats2l, Spcs1, Sptan1, Stat1, Stk17b, Svep1, Tab2, Tagln, Tax1bp1, Tbx15, Tceal9, Tfap2b, Tm4sf1, Tmem59, Tmem98, Tmsb4x, Tob1, Tspan3, Txnip, Ubb, Washc3, Wdr6,
Wfdc1, Wls

Set: EGFR DRUGACTIVATION RAT GSE5282 SAMPLE 1866
